# Auranofin-33 mg/kg in CMC-Rat-Kidney-5d

Organism: Rattus norvegicus
Source: Enrichr library DrugMatrix
Set type: genes differentially expressed in rat or human cells and tissues after a compound
Resource: https://ntp.niehs.nih.gov/drugmatrix/

Up-regulated or higher (310):
Abat, Abcb6, Abcc4, Acaa1b, Acaa2, Acadl, Acat1, Acox1, Acsm2, Adi1, Adipor2, Adora3, Adss2, Agtrap, Ak3, Ak4, Akr1b15, Akr7a3, Alas1, Alkbh3, Ankrd37, Apoo, Arhgap18, Arpin, As3mt,
Atp1b1, Atp5f1c, Atp5mc2, Atp6v0e2, B3GNT1, Babam2, Banf1, Bbs2, Bcap31, Bdh2, Bhlhe40, Bmp4, Bri3, Bsg, Btg2, C18h18orf32, Calb1, Cdip1, Ces1e, Chchd3, Chd1l, Chmp5, Clk4, Cmbl, Cnn3,
Cnot8, Comt, Copg1, Coprs, Cops4, Cox19, Cpq, Crat, Crb3, Crem, Cryz, Csad, Csde1, Cstb, Ctsd, Cul3, Cxcl12, Cyb5a, Cyp2e1, D2hgdh, Dalrd3, Dcxr, Depp1, Dnaja2, Dnajb9,
Dnajc15, Dusp5, Dync1li2, Dynlt3, Echs1, Eci3, Eef1b2, Egr1, Eif3h, Eif5, Emc2, Emc3, Ephx1, Ephx2, Erlin1, Esd, F3, Faap24, Fah, Fam107b, Fcf1, Fmnl1, Fmo3, Fn3k, Fos,
Fth1, Fzd5, G6pc1, G6pd, Gadd45a, Galm, Gbe1, Gdf15, Gfm1, Glod5, Glul, Glyatl2, Gnpnat1, Gpx2, Gpx3, Grhpr, Gsr, Gsta2, Gstm1, Gsta3, Gstp1, Gstt1, Gstt3, Hadh, Hao2, Hdip1,
Herpud1, Hibadh, Hmox1, Hoga1, Hpn, Hprt1, Hrg, Hspa4, Hspa8, Hspe1, Ibsp, Ier2, Ifrd1, Inhbe, Inmt, Irak1, Junb, Kcna2, Kiaa1191, Kifap3, Klk1b3, Kmo, Krt7, L3hypdh, Lactb2,
Lage3, Lamp1, Larp4b, Ldhb, Ldhd, Lhpp, Lias, Mccc1, Mcrip2, Me1, Med1, Mgst1, Mif, Mmp11, Mpp1, Mrpl16, Mrpl21, Mrpl30, Mrps12, Mrps16, Mrps33, Mrps7, Mtarc2, Nat8f3, Ncbp1,
Ndel1, Ndufb5, Nit1, Nme2, Nqo1, Nsmce1, Ntmt1, Odc1, Osgin1, Oxa1l, Pacc1, Pacsin2, Papss1, Pbld1, Pck1, Pdia3, Pdk2, Pecr, Pef1, Per1, Pfdn1, Pgam1, Pgk1, Pgrmc1, Phpt1,
Pklr, Plaa, Plpbp, Pnrc1, Pold4, Popdc2, Ppcs, Ppfia4, Prdx1, Psma1, Psma2, Psma6, Psmb7, Psmd6, Ptgr1, Pxmp2, Pxmp4, Rab29, Rab5a, Rab5if, Raly, Ran, Ranbp1, Rbbp7, Rbis,
Rdh16, Retsat, Rfk, RGD1564906, Rhoc, Rida, Rin2, Ripk4, Rnaset2, Rnf181, Rnls, Rpl10a, Rpl23, Rpp14, Rps11, Rps17, Rps19, Rps3a, Rps6, Rpsa, Rtcb, Sar1b, Sars1, Sat2, Sdhb,
Selenbp1, Selenoh, Sik1, Slc17a5, Slc22a12, Slc22a18, Slc25a10, Slc25a25, Slc25a33, Slc25a45, Slc25a52, Slc38a3, Slc48a1, Slco1a8, Smagp, Snx6, Sod1, Sod2, Srsf5, Srxn1, Ssna1, Stard10, Stmn1, Swi5, Tbca,
Tbce, Tfam, Tfrc, Thnsl2, Timm10, Tm9sf2, Tmbim6, Tmem14c, Tmem150a, Tmem183a, Tmem205, Tmem252, Tnfsf12, Tnfsf13, Trappc1, Tsc22d3, Tst, Tubb4b, Txn1, Txnip, Uap1l1, Ube2j2, Ugdh, Ugp2, UGT1A6,
Ugt2b7, Uso1, Usp2, Vdr, Vmp1, Vps51, Wdfy1, Zfp354a, Zfp36

Down-regulated or lower (290):
Manba, Xylb, Nrep, Nr0b2, Arid2, Fabp4, Nlgn2, Col4a5, Lrpprc, Hpgd, Igsf11, Ybx3, Pabir1, Stat3, Sult1c2a, Rps15, Tmem50b, Rnps1, Dpp4, Cycs, Arl2bp, Trim35, Zfyve21, Slc22a1, G3bp2,
Gabarap, Dusp7, Ddc, Kmt2b, Pts, C13h1orf116, Churc1, Srsf11, Kansl2, Sypl1, Slc3a2, Hspa5, Cd63, Snn, Nudt4, Hmga2, Rack1, Cfl1, Atrnl1, Aadat, Tln1, Uqcrh, Ndufb8, Nme1, Gatm,
LOC685548, Nnt, Slc27a2, Nr2f2, Ap2m1, Cltrn, Jtb, Cavin3, Grn, Copz1, Cidea, Fbxw11, Ppp1cc, Pyroxd2, Maf, Selenop, Dpp7, Clcnka, Cdh1, Ankib1, Itm2c, Slc25a30, Kdelr2, Man2c1, Urod,
Pdzk1ip1, Hnrnpm, Cisd1, Ndufs2, Ndrg1, Ivd, Atp5mc1, Sptbn1, Vdac3, Irak2, Tceal9, Ankrd10, Sub1, Clp1, Bmal1, Wls, Rufy1, Rnf10, Slc7a12, Haao, Ip6k1, Cela1, Pnrc2, Mat2b, Nap1l4,
Ppp1r1a, Vkorc1, Acsl3, Dao, Degs1, Ces1c, Myh9, S100a1, Atp5po, Rpl10, Ndufb10, Spp1, Coa5, Mdh2, C1qbp, Gclc, Gamt, Nek7, Plcg1, Fbln5, Apcs, Cnpy3, P4hb, Spns1, Msl2,
Rhoa, Etnk1, Ttyh3, Thap4, Gclm, Mrpl15, Hnrnpk, Irf2bpl, Tgm2, Epcam, Canx, Slc38a2, Enpep, Zfp219, Ypel3, Rpl39, Lamtor1, Dusp3, Atp6ap2, Tpt1, Eif4g2, Prph, Btf3, Exosc5, RT1-Da,
Ndufs7, Col4a1, Upb1, Sparc, Osbpl9, Eef2, Sumo3, Cotl1, Psme1, Tmlhe, Cd74, Atp6v1a, Aldh6a1, Cox5a, HIST1H4B, Slc7a7, Copa, Mfn2, Hipk1, Defb1, Gnb1, Dcn, Wbp2, Klc1, Cx3cl1,
Tspan3, Rtl8a, Apoe, Col6a3, Arf4, Akap17a, Abhd17c, Glmp, Macroh2a1, Anp32a, C13h1orf115, Rpl6, Slc31a2, Nedd4, Xpo7, Slc29a3, Tagln, LOC103690178, Tmpo, Fbxo9, Alas2, Ldha, Nme3, Mag, Atp5f1d,
Prelid1, Slc3a1, Calm2, Ucp1, Khk, Ctsh, Zfp36l2, Vdac2, Cbx6, Anxa5, Slc25a3, Sgta, Slc4a4, Psph, Spp2, Fads1, Pttg1ip, Trak1, Akr1b1, Ezr, Hdac6, Spon1, Bkgd, Acy1, Tmem50a,
Lyz2, Psat1, Pcolce, Ndufb11, Erp29, Slco1a1, Umod, Ccdc47, Skap2, Kank1, Dek, Furin, Fxyd2, Src, Id2, Flna, Cxxc5, Slc22a2, Clic2, Tns1, Lrp2, Pcbp1, Aspa, Egln1, G0s2,
Lyplal1, Hexa, Dynll1, Mgp, Map4k3, Cisd2, Anpep, Pitpnb, Tff3, Kifc1, Ndufa3, Psmd2, Podxl, Pkig, Mrfap1, Aifm1, Slc19a1, Nherf1, Suclg1, Slc16a1, Eln, Crtap, Ppfibp1, Rps10, Nid2,
Calm3, Guk1, Igfbp5, Ube2b, Ndufa5, Col18a1, Ltbp4, Ninj1, Cggbp1, Acly, Mxd4, Fmc1, Acp5, Smpd1, Ca2
